Gene set: FZD8 knockdown 96h MCF7
Species: Homo sapiens
Database: Enrichr library L1000 Kinase and GPCR Perturbations
Set type: genes differentially expressed after knockdown, knockout, mutation or overexpression of the named gene
Resource: https://clue.io/

Up-regulated or higher (300):
SYNC, SLC25A30, CATR1, DFFA, SUGP1, VAC14, KRTAP4-7, KCTD15, COXFA4L2, PLG, CYFIP1, TSPAN7, PLA2G7, SOX30, MBTD1, PRO2964, IL17A, MDM2, GCNT4, ERV3-2, GPR173, TEK, AKR1C4, C5AR2, IL33R,
PSG3, KRTAP2-4, PRKN, RTP4, CYP21A2, BTBD7, MFN1, PPBPP2, ART1, KLF9, FLT1, LOC100505870, EFNA5, CERNA1, ACTR3B, OR2J3, MMRN2, CHD2, OR2H1, FLJ21369, RPL35A, ZNF675, TRAV8-3, PABPN1, SLC8A2,
RHPN1-AS1, TAAR2, RUNX1-IT1, EPS8L3, SMPD3, IFT38, H2BC17, IFNA10, AP1AR, ZNF136, G6PC2, ATP6V1G1, PRKAG2, HSD3B2, SELE, ESM1, MTRF1L, HRH4, TACO1, MED17, ZNF804A, MTMR9, IL15RA, GAL3ST1, DAGLA,
MED12, GALNT8, LOC100093698, PCDHB11, LGALS13, ARHGEF2, RAD52, LRP2BP, SLC25A3, SERPINC1, TOX4, ATPAF2, MAPKBP1, MACO1, POU2F1, MACF1, GLT8D2, RAPGEF1, GLO1, SCN1A, SI, EDA, ARB2A, PPP1R15A, PRPH2,
PSORS1C1, DNAJC17, OR1D2, TBC1D22A, IFNA5, ZNF362, PLEKHM1, LOC729164, REPS1, TRD, RGS3, REL, USB1, SCAMP5, N4BP2L2-IT2, HNRNPA3P1, PPFIA1, RACK1, HSPG2, EOLA2, DNAJC28, NFATC1, ZNF331, TCEAL2, HSPB3,
MORC1, NIT1, CD2BP2, CSNK1A1, PLA2R1, ITPKC, KLF12, MC2R, ATG12, SEC63, SPANXC, LAP3, CCDC121, SNX29, LRRC1, BMAL1, NAT8B, CC2D2B, LOC100127886, NABP1, APOC3, OTUD4, LIN28A, DESI1, SIGLEC8,
ERG, CNTN5, ART4, PCDHA5, JHY, ADH1A, SNX13, SKIL, LCP2, KIAA0753, SPART, GJA9, EIF2B4, MSH4, OR1E1, IL2, FFAR3, LOC100505960, RPA4, DNASE1, FLJ11292, BTC, HKDC1, DNAL4, RFPL1S,
DIAPH2-AS1, ZNF355P, SCAPER, ZNF117, GJB4, INTS14, IFT54, FAM224A, ARMC8, TPM1, EPAS1, TBC1D2B, LOC92249, TRPM1, ADTRP, ZFP2, KCNJ5, AMELX, TOP6BL, ARSA, XIAP, SLC19A3, CYRIB, PDHX, H2AC16,
DEPTOR, NEU3, GLRA3, ATP6V1D, EPB41L4A-DT, ALPK1, KDR, CEBPD, SLC28A2, ANKRD36BP2, TFDP3, WNT1, INPP4B, IDH3G, PTPRB, TBC1D8, ZNF268, MYCT1, GNRH1, EIF2B2, ACTN3, SSR3, PARK7, LIPF, TAGLN3,
FAM76A, EMX1, KRTAP9-9, OR5I1, TEX14, B3GALT1, CCT8, HCRTR1, PCNX1, CYSLTR1, TTYH1, FNDC11, ALX3, C9ORF38, BCO1, RPL7, CCDC28A, WDR7, TRPC6, GAS6, ZNF224, HSD17B14, EPB41L5, EXO5, SPICE1,
CASS4, ALAS1, EPHB4, UNC5B, CHST4, MYO1D, KCNC1, DOP1A, SQOR, BCL2L13, KNL1, BPTF, CLUL1, SLCO1A2, SULT2A1, MYCNOS, HTR1B, TEP1, LCOR, VENTXP1, TGDS, ZNF214, UPP1, CCR4, DPPA4,
MMRN1, TACR1, PF4V1, MRPL58, LOC100130741, NPHP1, PAM, SGSH, ZKSCAN1, SYCE1L, DDR1-DT, POLR2J4, ZNF354A, FIS1, GM2A, SHANK2, KXD1, PCDHGB5, LIMK2, COMT, ADAM5, MOBP, MAP7, NR2E3, OGFOD1

Down-regulated or lower (300):
ABCB9, ABHD5, ADAMTS13, ADAMTS8, ADAMTSL2, ADCY6, ADGRB1, ADRA1A, AGAP2, AGTPBP1, AGXT, AKR1D1, ANGPT4, ANKZF1, APC2, APOE, APPBP2, ARHGAP1, ARSF, ASIC2, ASMT, ATF6B, ATP2C1, ATXN1, ATXN7L1,
BAG5, BAZ2A, BCAT2, BDH1, BRD3OS, BUB1, C11ORF48, C14ORF56, C1D, C22orf31, C2orf72, CACNA1G, CADM3, CADM4, CAND1, CBX5, CD7, CDH10, CDH22, CDK6, CDX4, CERT1, CHAT, CHIA, CHRNA1,
CIZ1, CKAP5, CLASP2, CLPP, CLTC, CNOT9, COG4, COL4A3, COPS7B, COPS8, COQ8A, COX6B1, CRTAP, CRTC3, CSK, CST4, CTCF, CTNNAL1, CYP2D6, DCAF15, DDX54, DGKE, DLK2, DLX6, DNAJC9,
DPAGT1, DPF3, DPY19L1P1, E2F1, ECH1, EEF1G, ELAVL2, ELK1, EPB41L2, EPM2AIP1, ERP29, ETV2, EZH2, FAM120C, FARP2, FASTKD4, FAU, FCN2, FOSL1, FOXRED2, FSHR, GATA3, GDF10, GFRA2, GMPPA,
GORASP1, GP2, GPD2, GPR25, GPR32, GPSM3, GRIN2B, GTF3C4, H1-1, H2AX, H2AZ2, HDAC6, HES2, HMGCL, HMGN1, HMGN2, HNRNPM, HOXC13, HS2ST1, HSD17B10, HSDL2, ICAM3, INPP5J, INSL3, IRGC,
ISG20L2, ITGAE, ITGB5, KBTBD4, KCNC4, KCNJ14, KLF17P1, KLHL1, KRT19P2, LBR, LILRA6, LIMK1, LOC100129648, LOC100507284, LOC646934, LPA, LSM4, MALT1, MAPT, MAST2, MEN1, MFAP3, MLLT11, MPC2, MPZL1,
MRM1, MRPS34, MSH3, MSH6, MT4, MTA1, MTCH2, MTNR1B, MVK, NCF1C, NCR3, NDP, NELFA, NELFB, NEU2, NIPAL3, NME6, NOVA2, NPAS3, NPBWR2, NPPC, NPY5R, NR1H2, NR2F6, NUCKS1,
NUDT1, NUP210, OGG1, OPA3, ORAI2, OTUD7B, PACS1, PAK2, PARG, PARP1, PCDHA2, PCMT1, PDSS2, PEPD, PFDN6, PFKFB4, PGP, PHF2, PIGC, PIN1P1, PKNOX1, PLCG1, PLK4, PNLIPRP1, POFUT1,
POLA2, POLR2A, POLR2B, POLR2D, POLR3D, POMC, POU3F1, PPP1R3D, PRKAA2, PRKCD, PRMT8, PRPF38B, PSMD1, PSPN, RAB30, RAD23B, RAD51D, RAD9A, RARA, RBM12, RFC2, RGS11, RIOX2, RPLP1, RPS10,
RPS13, SAFB, SARDH, SCAND2P, SEMA6B, SETD1A, SHANK1, SIKE1, SLC16A4, SLC25A12, SLC26A1, SLC6A6, SMARCD1, SMIM8, SNF8, SNRNP25, SNRPA, SNTB2, SOCS5, SPG21, SPHK2, SPOUT1, SPRED2, SRPRB, SRSF7,
SS18L1, ST8SIA1, SYNE2, SYT1, TAF10, TARBP2, TARDBP, TATDN2, TBC1D2, TBC1D29P, TBCCD1, TCEA2, TCERG1, TCL6, TGM1, TIMELESS, TIMP4, TMEM109, TMEM121, TMF1, TP53TG5, TPSD1, TRBV10-2, TRMT5, TSN,
TSSK1B, U2SURP, UBE3B, UBR4, UBXN4, USE1, USP19, USP7, VEGFD, VENTX, VIPAS39, WASHC3, WDCP, YY1AP1, ZFP30, ZFP37, ZFR2, ZNF12, ZNF174, ZNF302, ZNF318, ZNF639, ZPR1, ZPR1P1, ZSCAN12
